Gene list: Vismodegib_SW 1088
Species: Homo sapiens
Database: Harmonizome dataset Tahoe Therapeutics Tahoe 100M Perturbation Atlas
Description: Vismodegib perturbation in SW 1088 cell line (Tahoe Therapeutics)
Set type: drug perturbation
Association: gene-drug perturbation associations by differential expression of gene following drug perturbation
Measurement: gene expression by RNA-seq

Increased expression (100):
- TRIO (trio Rho guanine nucleotide exchange factor)
- FNDC3B (fibronectin type III domain containing 3B)
- CALD1 (caldesmon 1)
- CD44 (CD44 molecule (IN blood group))
- TTC3 (tetratricopeptide repeat domain 3)
- KCNMA1 (potassium calcium-activated channel subfamily M alpha 1)
- GLIS3 (GLIS family zinc finger 3)
- VEGFC (vascular endothelial growth factor C)
- P4HB (prolyl 4-hydroxylase subunit beta)
- MYH9 (myosin heavy chain 9)
- METTL15 (methyltransferase 15, mitochondrial 12S rRNA N4-cytidine)
- PDIA6 (protein disulfide isomerase family A member 6)
- DCBLD2 (discoidin, CUB and LCCL domain containing 2)
- MSN (moesin)
- PRKRIP1 (PRKR interacting protein 1)
- CNOT1 (CCR4-NOT transcription complex subunit 1)
- AGAP1 (ArfGAP with GTPase domain, ankyrin repeat and PH domain 1)
- TAX1BP1 (Tax1 binding protein 1)
- TNIP1 (TNFAIP3 interacting protein 1)
- SMG1 (SMG1 nonsense mediated mRNA decay associated PI3K related kinase)
- KMT2C (lysine methyltransferase 2C)
- MED13L (mediator complex subunit 13L)
- IGF2BP2 (insulin like growth factor 2 mRNA binding protein 2)
- SEC24B (SEC24 homolog B, COPII component)
- LAMB1 (laminin subunit beta 1)
- KDM6A (lysine demethylase 6A)
- VEGFA (vascular endothelial growth factor A)
- RUNX1 (RUNX family transcription factor 1)
- SOD2 (superoxide dismutase 2)
- NKTR (natural killer cell triggering receptor)
- ZNF395 (zinc finger protein 395)
- PSME4 (proteasome activator subunit 4)
- CDK6 (cyclin dependent kinase 6)
- ZMYM2 (zinc finger MYM-type containing 2)
- TEAD1 (TEA domain transcription factor 1)
- KLF12 (KLF transcription factor 12)
- SLC30A7 (solute carrier family 30 member 7)
- DSCAM (DS cell adhesion molecule)
- MAGI2 (membrane associated guanylate kinase, WW and PDZ domain containing 2)
- COL5A1 (collagen type V alpha 1 chain)
- GOLGB1 (golgin B1)
- HMGA2 (high mobility group AT-hook 2)
- RBM26 (RNA binding motif protein 26)
- APLP2 (amyloid beta precursor like protein 2)
- NPM1 (nucleophosmin 1)
- PPFIBP1 (PPFIB scaffold protein 1)
- FRMD5 (FERM domain containing 5)
- CDC42BPA (CDC42 binding protein kinase alpha)
- TAPBP (TAP binding protein)
- LRRFIP1 (LRR binding FLII interacting protein 1)
- YBX1 (Y-box binding protein 1)
- EGFR (epidermal growth factor receptor)
- ADAM17 (ADAM metallopeptidase domain 17)
- PYGL (glycogen phosphorylase L)
- LUC7L2 (LUC7 like 2, pre-mRNA splicing factor)
- GLS2 (glutaminase 2)
- THOC2 (THO complex subunit 2)
- CYLD (CYLD lysine 63 deubiquitinase)
- B2M (beta-2-microglobulin)
- SMYD3 (SET and MYND domain containing 3)
- RBFOX2 (RNA binding fox-1 homolog 2)
- RPS6 (ribosomal protein S6)
- PTPN14 (protein tyrosine phosphatase non-receptor type 14)
- TNPO3 (transportin 3)
- ITGAV (integrin subunit alpha V)
- RNF145 (ring finger protein 145)
- ATP13A3 (ATPase 13A3)
- FNDC3A (fibronectin type III domain containing 3A)
- AHNAK (AHNAK nucleoprotein)
- ASPH (aspartate beta-hydroxylase)
- ACTR3 (actin related protein 3)
- JARID2 (jumonji and AT-rich interaction domain containing 2)
- HERC1 (HECT and RLD domain containing E3 ubiquitin protein ligase family member 1)
- FAM120A (family with sequence similarity 120 member A)
- PRRC2C (proline rich coiled-coil 2C)
- SPOPL (speckle type BTB/POZ protein like)
- ITGBL1 (integrin subunit beta like 1)
- USP34 (ubiquitin specific peptidase 34)
- LUC7L3 (LUC7 like 3 pre-mRNA splicing factor)
- PITPNB (phosphatidylinositol transfer protein beta)
- SCAF8 (SR-related CTD associated factor 8)
- NEDD4L (NEDD4 like E3 ubiquitin protein ligase)
- RANBP2 (RAN binding protein 2)
- ECPAS (Ecm29 proteasome adaptor and scaffold)
- GARS1 (glycyl-tRNA synthetase 1)
- TRA2A (transformer 2 alpha homolog)
- ZMIZ1 (zinc finger MIZ-type containing 1)
- PRKCA (protein kinase C alpha)
- KAZN (kazrin, periplakin interacting protein)
- METAP2 (methionyl aminopeptidase 2)
- TAF15 (TATA-box binding protein associated factor 15)
- SPRED2 (sprouty related EVH1 domain containing 2)
- WDFY2 (WD repeat and FYVE domain containing 2)
- HNRNPDL (heterogeneous nuclear ribonucleoprotein D like)
- TENT5A (terminal nucleotidyltransferase 5A)
- BBX (BBX high mobility group box domain containing)
- PPP3CB (protein phosphatase 3 catalytic subunit beta)
- MTR (5-methyltetrahydrofolate-homocysteine methyltransferase)
- ANXA5 (annexin A5)
- UST (uronyl 2-sulfotransferase)

Decreased expression (100):
- HSPA5 (heat shock protein family A (Hsp70) member 5)
- GAPDH (glyceraldehyde-3-phosphate dehydrogenase)
- HSP90B1 (heat shock protein 90 beta family member 1)
- STC1 (stanniocalcin 1)
- FN1 (fibronectin 1)
- MT2A (metallothionein 2A)
- SPARC (secreted protein acidic and cysteine rich)
- CXCL8 (C-X-C motif chemokine ligand 8)
- LOX (lysyl oxidase)
- PRSS23 (serine protease 23)
- HLA-C (major histocompatibility complex, class I, C)
- LMAN1 (lectin, mannose binding 1)
- SCD (stearoyl-CoA desaturase)
- HLA-A (major histocompatibility complex, class I, A)
- MT1X (metallothionein 1X)
- COL1A1 (collagen type I alpha 1 chain)
- COL6A2 (collagen type VI alpha 2 chain)
- CANX (calnexin)
- ARF1 (ARF GTPase 1)
- VIM (vimentin)
- ANXA2 (annexin A2)
- CAVIN1 (caveolae associated protein 1)
- LOXL2 (lysyl oxidase like 2)
- CYP1B1 (cytochrome P450 family 1 subfamily B member 1)
- OGA (O-GlcNAcase)
- SERPINE1 (serpin family E member 1)
- FTL (ferritin light chain)
- P4HA2 (prolyl 4-hydroxylase subunit alpha 2)
- COL1A2 (collagen type I alpha 2 chain)
- TMSB10 (thymosin beta 10)
- PTMA (prothymosin alpha)
- SLC16A1 (solute carrier family 16 member 1)
- ITGB1 (integrin subunit beta 1)
- IGFBP3 (insulin like growth factor binding protein 3)
- TOP2A (DNA topoisomerase II alpha)
- EIF1 (eukaryotic translation initiation factor 1)
- ABL2 (ABL proto-oncogene 2, non-receptor tyrosine kinase)
- NALF1 (NALCN channel auxiliary factor 1)
- CALU (calumenin)
- DDIT4 (DNA damage inducible transcript 4)
- NDRG1 (N-myc downstream regulated 1)
- LOC112694756 (uncharaterized LOC112694756)
- PDE4D (phosphodiesterase 4D)
- HOOK2 (hook microtubule tethering protein 2)
- DLG1 (discs large MAGUK scaffold protein 1)
- VDAC1 (voltage dependent anion channel 1)
- EMP1 (epithelial membrane protein 1)
- CD55 (CD55 molecule (Cromer blood group))
- MORF4L2 (mortality factor 4 like 2)
- TUBB (tubulin beta class I)
- ANLN (anillin, actin binding protein)
- HNRNPA2B1 (heterogeneous nuclear ribonucleoprotein A2/B1)
- ACTG1 (actin gamma 1)
- TIMP3 (TIMP metallopeptidase inhibitor 3)
- ITGA3 (integrin subunit alpha 3)
- HDLBP (high density lipoprotein binding protein)
- MARCKS (myristoylated alanine rich protein kinase C substrate)
- RPL28 (ribosomal protein L28)
- RPL35A (ribosomal protein L35a)
- HMGB1 (high mobility group box 1)
- UBE2C (ubiquitin conjugating enzyme E2 C)
- KCTD9 (potassium channel tetramerization domain containing 9)
- ERLEC1 (endoplasmic reticulum lectin 1)
- TMEM158 (transmembrane protein 158)
- WSB1 (WD repeat and SOCS box containing 1)
- S100A10 (S100 calcium binding protein A10)
- CALM1 (calmodulin 1)
- PMM2 (phosphomannomutase 2)
- CCNI (cyclin I)
- TFPI2 (tissue factor pathway inhibitor 2)
- NCOA7 (nuclear receptor coactivator 7)
- TPX2 (TPX2 microtubule nucleation factor)
- PTPRF (protein tyrosine phosphatase receptor type F)
- HM13 (histocompatibility minor 13)
- RLF (RLF zinc finger)
- GNAS (GNAS complex locus)
- ZNF217 (zinc finger protein 217)
- SEMA5A (semaphorin 5A)
- AKAP9 (A-kinase anchoring protein 9)
- HLA-E (major histocompatibility complex, class I, E)
- SAR1A (secretion associated Ras related GTPase 1A)
- CDH11 (cadherin 11)
- LDHA (lactate dehydrogenase A)
- TXNIP (thioredoxin interacting protein)
- SERPINE2 (serpin family E member 2)
- FUS (FUS DNA/RNA binding protein)
- ELL2 (elongation factor for RNA polymerase II 2)
- MMP14 (matrix metallopeptidase 14)
- SPAG9 (sperm associated antigen 9)
- IRF2BP2 (interferon regulatory factor 2 binding protein 2)
- ITGA5 (integrin subunit alpha 5)
- GFPT1 (glutamine--fructose-6-phosphate transaminase 1)
- TGFBI (transforming growth factor beta induced)
- PDIA4 (protein disulfide isomerase family A member 4)
- STAT1 (signal transducer and activator of transcription 1)
- DNPEP (aspartyl aminopeptidase)
- S100A9 (S100 calcium binding protein A9)
- CIRSR (corepressor of RBPJ and splicing regulator)
- TUBA1B (tubulin alpha 1b)
- ARL6IP1 (ARL6 interacting reticulophagy regulator 1)
